# BG-1006

Organism: Homo sapiens
Source: Enrichr library LINCS L1000 Chem Pert Consensus Sigs
Set type: genes differentially expressed after treatment with a drug or compound
Resource: https://maayanlab.cloud/sigcom-lincs/#/Download

Up-regulated or higher (246):
ABCF3, ABLIM1, ACSL5, ADGRE5, ADIRF, AK1, ALDH2, ALOX5AP, ANGPT1, ANOS1, APOD, AQP1, AQP3, AQP4, ARFIP2, ASPH, BIK, BIN1, C1QA, C1QB, C3, CAP1, CCN1, CD14, CD302,
CD82, CEACAM6, CETN3, CFAP20, CFD, CHCHD7, CHI3L1, CHN1, CKB, CLDN4, CLGN, CLU, CNN3, COBL, COL21A1, CPM, CRK, CST6, CSTA, CTR9, CYB5A, CYFIP2, CYP46A1, CYP4B1, DCN,
DEPP1, DHCR24, DIRAS3, DNAJA3, DRC9, EFHC1, EFNB2, EGR1, EGR3, EHBP1, EIF2S3, EIF3K, ELOVL5, ELP1, EMP1, EMP2, ENPP4, EPB41L2, ETS2, EZR, F3, FAH, FAM107A, FBLN5, FCGBP,
FOLR1, FOS, FOSB, FOXG1, FUCA1, GADD45B, GALNT2, GATM, GCDH, GFAP, GFPT2, GNAS, GPATCH8, GPC3, GPD1L, GPM6A, GPM6B, GPX3, GSTA4, HLA-A, HLA-B, HLA-C, HLA-DQB2, HLA-F, HOOK2,
HPCAL1, HPGD, HPGDS, HSDL2, HSPA1A, IFI44L, IFT57, IK, IL6, ITM2A, KAZN, KRT15, KRT19, LAMP3, LGALS3, LHFPL6, LIMCH1, LRIG1, LRRN3, LUM, MAP1A, MBP, MET, MLF1, MT1M,
MT1X, MT3, MTRR, MYBPC1, MYCBP, NCAM1, NDRG2, NDRG3, NDRG4, NDUFB6, NEBL, NEFH, NFKBIB, NOSIP, NPTN, NPY, NR3C2, NRN1, OAT, OLFM1, OLFML2A, OSR2, PADI2, PCOLCE2, PCYOX1L,
PDZD2, PEX6, PKP2, PLA2G15, PLGRKT, POLR2I, PON3, POP5, PPP1R15A, PPP2R5E, PPP3CB, PRDX6, PRODH, PTGDS, PTN, PUF60, PURA, RAB14, RCAN1, REEP1, RER1, RHOBTB3, RIDA, RPA1, RPA3,
RPL36, RPS6KA1, RUBCNL, RUVBL1, RUVBL2, S100A2, SCEL, SCG2, SCGB1A1, SEH1L, SELENOP, SEMA3A, SERPINB1, SERPINB3, SERPINB4, SERPINB9, SERPINF1, SFTPD, SIX1, SKAP2, SLC17A7, SLC1A3, SLC24A3, SLC25A4, SLC26A2,
SLC34A2, SLPI, SMC1A, SNAP25, SOX9, SPA17, SPAG6, SPIB, SPOCK2, SPTAN1, SPTBN1, SRD5A1, SRPX, STUB1, SUSD4, TARBP1, TCF4, TENT5A, TFRC, TLR5, TMEM158, TNFSF10, TOMM20, TOMM34, TOR1B,
TPPP3, TRAK2, TSPAN13, TTC3, TUBA4A, TUBB2A, TUBB3, TUBB4B, UBE2G2, UBE2N, UBE2S, UBE4A, UBQLN2, VSIG4, VSNL1, WASHC4, WDTC1, YIPF5, YWHAB, ZBTB18, ZNF331

Down-regulated or lower (247):
MICALL1 ZBTB20 RDH11 MANF MLLT11 SERPINH1 ATXN1 PRDM10 CDH1 HERPUD1 AK4 TFF1 ENPEP NTS FLNA IGFBP2 EGR2 GLYAT ARAP2 ZMYM2 ZHX2 ACAT2 KCNJ16 ISG20 AKR1C1
PHGDH AQP9 HOMER3 MXRA5 SREK1 KRT18 BASP1 ST3GAL6 ITGA4 SLC4A4 CREBBP HPD CYP3A5 NPIPB3 NMI UGT2B28 COL15A1 TFF3 ATF5 FAP SDF2L1 CXCL8 PRAME NIT2 DUSP11
HDGFL3 EIF4E2 TRAPPC3 HOXB2 CDKN1A CRABP1 LRRC41 TKT RHOBTB1 CTSK USP3 UBE2E3 SPOCK1 TMEM97 TFEC COL4A5 IVNS1ABP PLK1 JCHAIN MME BAZ2B ID4 XBP1 LAMC1 CUX1
KEAP1 COL4A2 TMEM140 NUP54 PSMA4 ZCCHC8 NUP58 MMP12 SULF1 CEMIP2 IGF2BP3 TM4SF4 QPRT SH3TC1 CSGALNACT2 KCTD15 TBX3 MYCN DIO1 CLIC2 DIP2C HMOX1 SLC7A11 ZNF532 FAM111A
ELOVL6 ANXA10 ID3 PTBP2 FBN2 PCK2 BEX3 FADD PKD2 ZNF512B MRPL57 GPR137B SHMT2 PSPC1 PLIN2 TNFRSF17 CERS2 PAK1 SLCO4C1 PGAM1 PTGIS CYTIP MCTP1 ALCAM SLC25A13
ATG3 METTL9 RCBTB2 HGD PCK1 SLC3A2 GBA3 SLC17A3 VCPKMT SNX10 NAA50 TBL1XR1 RXRA LGALS2 CYP3A4 TRIB3 DNAJB9 ALDH1A1 REG1A DHRS7 RAB32 ZFP36L2 PIR PBLD VCAN
PFDN4 FBXL5 UBE2C TPBG ZNF652 DDIT3 RABEP2 BDH2 KAT2B RNF7 HTR2B SMCO4 ANXA1 TNKS2 S100P HIRA FN1 MAFB HMG20B SPAG7 JAK2 SCAND1 UGT2B15 CAMK2N1 CLIC1
NRP1 DUSP4 FGB ACAA2 ID1 DMTF1 PLA1A ALG5 PPIB GTPBP8 APOBEC3B MDK RAD23B CYP1B1 AKR1C2 DPYS ALDH1A3 CFI PITPNC1 XPOT ABCC4 GULP1 TXNRD1 PDK4 SLC7A8
TNFRSF11B GDF15 REG3A F5 BHMT PDIA3 VGLL4 FGFR1 DIAPH2 FTH1 DDIT4 EMP3 UGT2B17 PLOD2 MZB1 ADGRG6 EVI2A NID1 MTA1 RAN GSTO1 TP53I3 HSPA6 GKN1 SCD
LEF1 ZNF217 SLC3A1 PLCB1 SEL1L3 SALL1 ARHGEF2 PAH GPNMB THBS2 ALDOB CALD1 MEX3D IFI16 ENO2 KLHDC2 GPX2 RNF128 NETO2 GAS2 SPON2 SLC39A8
